Organism: Rattus norvegicus
Source: Enrichr library DrugMatrix
Set type: genes differentially expressed in rat or human cells and tissues after a compound
Resource: https://ntp.niehs.nih.gov/drugmatrix/

Up-regulated or higher (261):
Srsf5, Dio1, Rps17, Abhd14b, Tst, Slc2a2, Maob, Tor1a, Pdia4, Ephx1, Tpcn1, Ctsc, Serp1, Mdh2, Pnp, Gda, Tm4sf4, Cmpk1, Pck1, Map2k5, Adss2, Ldhal1, Serpina3n, Mgst1, Helz2,
Echs1, Slc10a1, Psma1, Ccdc47, Nipsnap1, Jpt2, Nsmaf, Hsd17b12, Akap4, Pgrmc1, Crem, Sec22b, Abcf2, Gclc, Agxt2, Egfr, Stt3b, Thnsl2, Gdi2, Nrep, Dnajc3, Tspan12, Dpyd, Dusp2, Ldha,
Slc16a1, Ssr2, Nipsnap3a, Nnt, Abi1, Mrps7, Gldc, Nt5e, Gsta2, Rarres2, Prpsap2, Ppp2r1b, LOC685548, Dars1, Ppp2r5e, Unc5a, Cyp3a18, Mrps5, Tmed2, Csad, Cyb5a, Ddx6, Mrpl16, Sec11a, Rdh16,
Mtarc2, Dmgdh, Mtch2, Acadm, Tfrc, Selenop, Uso1, Cltc, Tmem205, Smim14, Tubb4b, Dhtkd1, Serpina3m, Hao2, Cyp2c22, Sumo3, Adi1, Gstp1, Prdx1, Stac3, F5, Rrp7a, Nedd4, Cideb, Dennd5a,
Comt, Mst1, Cpeb4, Psmd2, Cisd1, Cd302, Alb, Ugt2b15, Samm50, Cops9, Serpind1, Pcbp1, Csrp1, G6pc1, Gchfr, C13h1orf115, Hsd3b7, Gucy1b2, Zfp36l1, Cd14, Adam10, Hsd17b6, Plg, Kat2b, Tmem176a,
Baat, Prkd3, Tsc22d1, Tmbim6, Lrp1, Slc40a1, Uqcrc2, C4bpa, Cycs, Olr59, Lman1, Pdia3, Ak3, Slco1a1, Steap3, Fabp7, Banf1, Gars1, Pnrc1, Slc27a2, Cyp1a2, Gstt3, Pkig, Tram1, Cyp2c11,
Pgam1, Spcs3, Cela1, HSD3B, Sult1a1, Inhbe, Klkb1, Gpm6a, Larp4b, Txnip, Htra1, Bkgd, Cpb2, Atp5mc3, Rad23b, Gbe1, C1qbp, Pah, Cth, Ppif, Coa5, Sdf2l1, Hp, Pigr, Adra2b,
Hrg, SULT1C1, Selenbp1, Apoa2, Ubqln1, Insig2, Slc19a2, Ube2b, Creg1, Gnpnat1, Shfl, Fth1, Akr1d1, Rraga, Scp2, Oxa1l, Rps3a, Crb3, LOC302085, Ccdc80, Stmp1, Bzw1, Slc25a3, Cyp2a2, Ahcy,
Pabir1, Akr7a3, Acsl1, Slc22a18, Kynu, Otc, Cyp3a23-3a1, Ddc, Pef1, Arf5, Slc38a4, Abcb6, Kcna2, Ugdh, Pfkfb1, Ndufb11, As3mt, Mal2, G0s2, Timm23, Cldn3, Ces1c, Atp5mc1, P4hb, Proc,
Clp1, Slc37a4, Vtn, Fmo1, Pecr, Mcee, Cdo1, Tmt1a, Slc39a8, Golga7, Apoc1, Vps51, Glod5, Immt, Eif5, Cdip1, Ang, Dstn, Cdc42, Gstm1, Isca2, Copz1, Rfx7, Tln2, Cpq,
Khk, Gc, Tat, Cxxc5, Adora3, Ndufb10, Gamt, Sft2d2, Mpc1, Enpp2, Sult1e1

Down-regulated or lower (339):
Fads1 Nme2 Ebpl Rps11 Hspa8 Ctsl Polg2 Clta Mrps12 Glmp Slc25a20 Tcp1 Pon1 Fasn Canx Nsdhl Btg2 Adtrp Dnajc15 Psmb7 Dpys Ctsf Fcna Cyp2c6 Pmpca
Cops4 Msmo1 Retsat Serpina10 Mrpl41 Acadl Ndufa3 Shmt2 Ube2g2 Smad5 Btf3 Vegfa Ppp1ca Pdcd2 Os9 Atp5po Hspe1 Nedd8 Cfap20 Vkorc1 Hmgb1 Sert1 Sar1b Alcam Fahd2a
Akr1a1 Acaa2 Lipc C5l1 Cox7b Slc25a25 Eif3g Cd36 Psmb4 Fetub Psma5 RGD1564906 Gne C4bpb Selenow Cope Srsf11 Aif1 Mgmt Akr1c14 Lcat Etfb Inpp5b Mrps24 Rdh11
Nudt4 Bag3 Atp5mf Rnaset2 Cp Depp1 Pdcd6ip Mrpl9 Acads Psmc2 Prlr Cyp51 Hmgn1 Slc35b3 Ndufv2 Pacc1 Sult2a1 Atf3 Hal Commd9 Ltap1 Cdc50a Tmem14c Rps15 Atp5f1a
Glod4 Mpnd Glul RGD1309362 Nme1 Carhsp1 Srd5a1 Zfand6 Rps19 Ndufa5 Rps10 C2 Lmbrd1 Uqcrh Ndufaf8 Rpl35a Pop5 Rps5 Fmo5 Id2 Psma6 Rab29 Pgap6 Decr1 Atg101
Ca3 Churc1 Mrps35 Arhgef3 Urah Mvk Asgr2 Avpr1a Itih4 Tars1 Swi5 Wbp1l Azgp1 Ibsp Atp5f1c Luc7l2 Gnmt Sparc Nae1 Plaat3 Rpl23 Rbis Arg1 Sdc2 Fads2
Amfr Oaf RT1-Da Npc2 Vrk3 Use1 Stap2 RGD1561181 Bri3 Naxd Rnase4 Apoa5 Dnpep Cyp7a1 Cpa1 Tyrobp Aspg Pxmp2 Anapc11 Emc3 Tbca Pyroxd2 Pgcka1 Apoe Tpt1
Pemt Laptm4b Stard10 Phb2 Ifrd1 Pmvk Psmb10 Ccdc126 Wbp2 Igfbp2 Atp6v1f Rps7-ps20 Hacd2 Serpina3c Ankrd13c Tnfrsf9 Cyp2e1 Macrod1 Rbp1 Eif3h Snrpel1 Ndufb7 Prodh2 Ccl6 Rpl10a
Mat1a Atp5pb Eef2 Rnf130 Rpl39 Sub1 Rps6 Fbp1 Grhpr Ddhd1 C3 Nupr1 Dgat2 Ube2l6 Rpsa Akap17a Hadh Osbpl9 Rps8 Acy1 Acly Fabp1 Mrpl27 Snrnp25 Atp6v0b
Il33 Plpp3 Itpa Asgr1 Psme2 Itih3 Rab17 Apoa1 Fam89b Lhpp Mrpl28 Acss2 RGD1565157 Chchd3 Rbbp7 Urod Alad Apcs Timm8a1 Calm2 Timm10 CES5 Rpl10 Hmgcs1 Sarnp
Srrm2 Pccb Pklr Nit1 L3hypdh Pts Gck Ndufb5 Trap1 Adh1c Psme1 Psmb3 Nop53 C9 Pfdn5 Hsd17b2 Mfsd2a Rpl12 Grpel1 Tmem135 Ndufb8 Tmem11 Plin3 Washc3 Acaa1b
Eci3 Ddx27 Arhgef7 Mrps16 Haao Rack1 Eef1b2 Pgrmc2 Mtx2 Ier2 Sc5d Usp14 C1qc Psmg1 Ninj1 Atp6v1c1 C1qb Napa Bola1 Spp2 Tacr1 Gk Cd74 Hexa Abhd2
Slco2b1 Ftcd Cdc50b Mvd Tmem256 Son Nlgn2 Camk1 Sod1 LOC120101643 Rpl32 Selenoh Nme3 Sdf4 Rab11a Vdac3 Gsta3 Ehhadh Ran F10 Notch2 Hmg20b Psmc1 Orm1 Mlycd
Fcgrt S100a16 Hmgcr Cavin3 Fbxw5 Slc22a7 Rps20 Rbm8a Yars1 Hpn Serpina11 Iah1 Txn1 Gdf15

Set: Rofecoxib-250 mg/kg in Corn Oil-Rat-Liver-3d
